# UBR5

Organism: Homo sapiens
Source: CM4AI KOLF21J CRISPRi Gene Perturbation Atlas, Harmonizome

Up-regulated genes (292):
CBLN3, SMIM22, SST, OR56A5, LLGL1, ANO2, ARMC2, TPRX1, ITGBL1, WEE2, C17orf114, CSNK2A2IP, ABCA4, SNAI2, MBLAC1, CABP4, ZNF300, TBX1, FKBP15, SPACA9, IZUMO3, TMPRSS3, LOC124906010, NOTO, WARS2,
BABAM1, ZBED6, ITFG1, ABCB11, PRDM16, TNKS, RHAG, KCNA6, B3GNT9, SPINK9, PRAP1, BBS5, USP43, ST18, MOS, ZIK1, SLCO1B3, IGF2, ENTREP2, IBSP, LKAAEAR1, FAM90A1, GALNT15, MIEF1, LY6H,
PRPSAP1, MYMK, CLIC5, NPFF, GREP1, ERVH48-1, MS4A4E, PLAAT2, ZNF800, SIM1, BAX, MOB3B, SLC26A4, PRDM5, ZBTB8A, IL31RA, OTOF, OLFM4, ATN1, PMP2, GIPC3, FAM107A, CYP3A43, FMO2, PNMA6E,
CENPL, MYO1G, AKR7A3, BSND, CTRB1, SAMD11, IFIT2, SPMIP11, BTBD16, DNAH2, FAM133A, CC2D2B, KLHL31, H3C14, PDZD9, STAT5B, SAPCD1, IQCF3, PITX2, OGFR, MS4A5, STMND1, PKP1, LDLRAD3, PXDNL,
MUC22, ARMH3, SLC4A7, ATP9B, PEBP4, SLC6A17, APOBEC1, FOXC1, MPEG1, H2BC1, PLIN1, ZNF467, TOX3, CNGB3, PCDH8, TMCC1, GPR179, H2BC10, PADI6, SPNS3, SPMIP7, EZHIP, RGPD3, MBP, IRGM,
EPHX4, ARHGAP40, GJA3, GLUD2, DNAJC16, CHMP4B, PRPF4, DMRTC1, WDR26, DUOXA1, OR51M1, GABRA6, ZC3H7A, CDK5R2, TRPV6, SMPD1, MGAT4C, CHRNG, EME2, C5orf46, SERPINB2, TRAK2, OR2I1, BFSP2, MIGA1,
TTLL10, FADS2, LY6K, MRPL37, WNT4, CYP2C18, NMNAT3, HSPA1L, NOXRED1, CASP8, OR9H1, OVCH1, RAB40C, CAMK1G, SAP30L, APBB1IP, ZAR1, SPMIP1, SCG2, ZNF763, DMD, TEX13B, BUB1, CFAP58, KLHL34,
IRF4, FZD2, ITIH4, AQP8, BOK, CPSF4L, MBD5, CD36, B3GNT7, NUDT18, C1orf141, UMODL1, MMP25, FOLR1, YPEL4, NOM1, USP31, PRSS51, L3MBTL3, GANC, PNMA5, NUCKS1, ZNF441, CPLANE2, DSG3,
CDC42BPA, TREH, PHETA1, BNC2, MEOX1, ANKRD34A, KLRF1, DOCK11, SNX25, RPAIN, NDST4, TBC1D26, PRELP, RGCC, SRCIN1, EIF4E1B, FANCB, NOTCH2NLB, FMO3, FAM187B, RBM46, BMP8B, RAET1E, ZPLD1, SCN7A,
LGALS4, PBX3, HAVCR1, TRPM5, TMEM108, PTPN7, CAPN14, SLC13A1, AMACR, RDH8, KIF13A, SMAP2, APOC4, SERPINB11, MORN4, TAS1R1, CIMAP2, FIZ1, PRICKLE4, RAET1G, SMPX, PLA2G2A, DSC2, CATSPER3, USP33,
GOLGA8K, KLK11, DSCAML1, ASB4, SLC46A2, KCTD12, CASP8AP2, BHLHA9, SLC22A9, EPN3, AJM1, SLX9, LYVE1, FUT9, MAPK8IP2, SCMH1, KIAA1614, EML2, CYP2A13, EML4, CD69, TBX3, CELSR2, STING1, ELL3,
GGT5, LHFPL7, LCT, GOT1L1, GATA3, LRRC10B, R3HDM2, DDX46, ZSCAN5B, ZER1, ELOVL3, CPA4, INTS8, CFB, BAHCC1, PCDHB8, EVPL
